Gene set: Binimetinib_NCI-H661
Species: Homo sapiens
Database: Harmonizome dataset Tahoe Therapeutics Tahoe 100M Perturbation Atlas
Description: Binimetinib perturbation in NCI-H661 cell line (Tahoe Therapeutics)
Set type: drug perturbation
Association: gene-drug perturbation associations by differential expression of gene following drug perturbation
Measurement: gene expression by RNA-seq

Increased expression (100):
- THBS1 (thrombospondin 1)
- HSP90AB1 (heat shock protein 90 alpha family class B member 1)
- COL11A1 (collagen type XI alpha 1 chain)
- PABPC1 (poly(A) binding protein cytoplasmic 1)
- NTM (neurotrimin)
- NPM1 (nucleophosmin 1)
- PTMA (prothymosin alpha)
- HSP90AA1 (heat shock protein 90 alpha family class A member 1)
- ENO1 (enolase 1)
- APP (amyloid beta precursor protein)
- EEF2 (eukaryotic translation elongation factor 2)
- COL3A1 (collagen type III alpha 1 chain)
- POTEF (POTE ankyrin domain family member F)
- HNRNPA2B1 (heterogeneous nuclear ribonucleoprotein A2/B1)
- FN1 (fibronectin 1)
- ACTG1 (actin gamma 1)
- MYL6 (myosin light chain 6)
- CALR (calreticulin)
- UBC (ubiquitin C)
- ANXA2 (annexin A2)
- AHNAK (AHNAK nucleoprotein)
- PDIA6 (protein disulfide isomerase family A member 6)
- TMSB4X (thymosin beta 4 X-linked)
- PDIA4 (protein disulfide isomerase family A member 4)
- ITGAV (integrin subunit alpha V)
- DSCAM (DS cell adhesion molecule)
- VIM (vimentin)
- YWHAE (tyrosine 3-monooxygenase/tryptophan 5-monooxygenase activation protein epsilon)
- HDAC9 (histone deacetylase 9)
- EIF4G2 (eukaryotic translation initiation factor 4 gamma 2)
- COL5A2 (collagen type V alpha 2 chain)
- PCBP2 (poly(rC) binding protein 2)
- YAP1 (Yes1 associated transcriptional regulator)
- PCDH18 (protocadherin 18)
- NAP1L1 (nucleosome assembly protein 1 like 1)
- LDHA (lactate dehydrogenase A)
- SET (SET nuclear proto-oncogene)
- HSPD1 (heat shock protein family D (Hsp60) member 1)
- DNAJC5 (DnaJ heat shock protein family (Hsp40) member C5)
- HNRNPA1 (heterogeneous nuclear ribonucleoprotein A1)
- PEG10 (paternally expressed 10)
- BNIP3 (BCL2 interacting protein 3)
- TTC3 (tetratricopeptide repeat domain 3)
- CSDE1 (cold shock domain containing E1)
- DST (dystonin)
- MATR3 (matrin 3)
- SFRP4 (secreted frizzled related protein 4)
- SPAG9 (sperm associated antigen 9)
- NCKAP1 (NCK associated protein 1)
- CALU (calumenin)
- COPB1 (coat protein complex I subunit beta 1)
- RPS3 (ribosomal protein S3)
- MYH9 (myosin heavy chain 9)
- SF3B1 (splicing factor 3b subunit 1)
- PSMD2 (proteasome 26S subunit ubiquitin receptor, non-ATPase 2)
- TFRC (transferrin receptor)
- DDX5 (DEAD-box helicase 5)
- SPTBN1 (spectrin beta, non-erythrocytic 1)
- RPS12 (ribosomal protein S12)
- ANXA1 (annexin A1)
- CTNNA1 (catenin alpha 1)
- PDCD5 (programmed cell death 5)
- APLP2 (amyloid beta precursor like protein 2)
- RPS27A (ribosomal protein S27a)
- PDIA3 (protein disulfide isomerase family A member 3)
- SCAF8 (SR-related CTD associated factor 8)
- SFPQ (splicing factor proline and glutamine rich)
- STAG2 (STAG2 cohesin complex component)
- EIF4A1 (eukaryotic translation initiation factor 4A1)
- LAMC1 (laminin subunit gamma 1)
- EIF4B (eukaryotic translation initiation factor 4B)
- ZC3H11A (zinc finger CCCH-type containing 11A)
- CRISPLD1 (cysteine rich secretory protein LCCL domain containing 1)
- POF1B (POF1B actin binding protein)
- PSMD8 (proteasome 26S subunit, non-ATPase 8)
- JAK1 (Janus kinase 1)
- RPL4 (ribosomal protein L4)
- YWHAG (tyrosine 3-monooxygenase/tryptophan 5-monooxygenase activation protein gamma)
- GLS2 (glutaminase 2)
- PHF3 (PHD finger protein 3)
- CD2AP (CD2 associated protein)
- SRP72 (signal recognition particle 72)
- RPL12 (ribosomal protein L12)
- EIF5AL1 (eukaryotic translation initiation factor 5A like 1)
- OSBPL8 (oxysterol binding protein like 8)
- ENAH (ENAH actin regulator)
- HECTD1 (HECT domain E3 ubiquitin protein ligase 1)
- HUWE1 (HECT, UBA and WWE domain containing E3 ubiquitin protein ligase 1)
- URI1 (URI1 prefoldin like chaperone)
- SLC5A3 (solute carrier family 5 member 3)
- HS3ST5 (heparan sulfate-glucosamine 3-sulfotransferase 5)
- CALM1 (calmodulin 1)
- FUS (FUS DNA/RNA binding protein)
- SSR1 (signal sequence receptor subunit 1)
- PLEKHG1 (pleckstrin homology and RhoGEF domain containing G1)
- CALM2 (calmodulin 2)
- IPO7 (importin 7)
- ATP5F1A (ATP synthase F1 subunit alpha)
- ANKRD33B (ankyrin repeat domain 33B)
- NSD3 (nuclear receptor binding SET domain protein 3)

Decreased expression (100):
TENM3, CDH10, CDH6, CADM2, FNDC3B, IMMP2L, PRTG, CTNNA2, RBMS3, ADGRL2, PHIP, SIPA1L3, RPS6, PFN1, G2E3, NEBL, PARD3B, LHFPL6, GREB1L, PDGFC, OSBPL10, JMJD1C, NFIA, BACH2, SEMA3A,
RBM20, UBE2K, CENPE, CCN2, CKAP2, NRG1, CENPF, PPDPF, ZNF217, FOXP2, ARID2, ARHGAP15, MARCKS, ZFPM2, MAP1LC3B, SOX2, PCDH7, HSPB1, PPIG, CDH4, RAB7A, THOC2, RPL35A, TOP2A, RERE,
TOX, TSC22D2, SYT1, ATP5F1B, KHDRBS1, RAD51B, NCAM2, PSMD14, SLMAP, MIS18BP1, NCOR2, AK1, CHD1, TLK2, RPS19, SSR3, KPNB1, KLHL5, H1-0, SRPK2, ZEB2, ACSL3, BMPR2, TMED9, RPL32,
AFF1, ANK2, FIGN, TCERG1, HCN1, MARCHF7, KDM5B, ZMYM2, CCDC88A, HSPA5, CITED2, CLIP2, NIPBL, HMGA2, ASPM, HM13, AP3B1, PRKAG2, FAM177A1, MRPS30, MAP4K3, TUT4, GRM1, FUT8, TMEM135
